Organism: Homo sapiens
Source: Enrichr library LINCS L1000 Chem Pert
Set type: genes differentially expressed after treatment with a drug or compound
Resource: https://clue.io/

Up-regulated or higher (54):
AP1M2, HERC6, ACSL3, GOSR2, PSMD9, BCLAF1, DICER1, MACF1, CCNA2, DST, GRK6, DENND3, CDC45, LST1, BMP7, ANO2, DDX23, PTK2B, MAPKAPK2, CASP6, ATP6V0E1, RAB11B, MLN, ITFG1, RECK,
MYBL2, LAP3, CCHCR1, TCERG1, GPATCH8, MELK, APOBR, GINS3, SLC25A46, WASHC3, GAPDH, CA4, DDX19A, PSORS1C2, ANK2, FPGS, STIMATE, CEP72, HDAC6, RETREG2, RSU1, NREP, CLEC16A, CLEC4M, WDR83OS,
CCND2, ETHE1, KDM5A, FZD1

Down-regulated or lower (80):
- ABHD2 (abhydrolase domain containing 2, acylglycerol lipase)
- ADGRE5 (adhesion G protein-coupled receptor E5)
- ADSL (adenylosuccinate lyase)
- AKIRIN2-AS1
- AKR1A1 (aldo-keto reductase family 1 member A1)
- ALDH7A1 (aldehyde dehydrogenase 7 family member A1)
- AMACR (alpha-methylacyl-CoA racemase)
- ARHGAP11A (Rho GTPase activating protein 11A)
- ASAP3 (ArfGAP with SH3 domain, ankyrin repeat and PH domain 3)
- B3GNT3 (UDP-GlcNAc:betaGal beta-1,3-N-acetylglucosaminyltransferase 3)
- BCAT2 (branched chain amino acid transaminase 2)
- BEX4 (brain expressed X-linked 4)
- BHLHE40 (basic helix-loop-helix family member e40)
- BLNK (B cell linker)
- BLOC1S1 (biogenesis of lysosomal organelles complex 1 subunit 1)
- BMP15 (bone morphogenetic protein 15)
- BRD4 (bromodomain containing 4)
- C5 (complement C5)
- CD3E (CD3 epsilon subunit of T-cell receptor complex)
- CD7 (CD7 molecule)
- CFAP68 (cilia and flagella associated protein 68)
- CMPK1 (cytidine/uridine monophosphate kinase 1)
- CNOT6 (CCR4-NOT transcription complex subunit 6)
- COCH (cochlin)
- COIL (coilin)
- COPE (coat protein complex I subunit epsilon)
- CSGALNACT2 (chondroitin sulfate N-acetylgalactosaminyltransferase 2)
- CTAGE11P (CTAGE family member 11, pseudogene)
- CUL4B (cullin 4B)
- CXCL3 (C-X-C motif chemokine ligand 3)
- CXCL5 (C-X-C motif chemokine ligand 5)
- CYLC1 (cylicin 1)
- CYP2C9 (cytochrome P450 family 2 subfamily C member 9)
- CYP4A11 (cytochrome P450 family 4 subfamily A member 11)
- DRD1 (dopamine receptor D1)
- DTX2 (deltex E3 ubiquitin ligase 2)
- EFHD1 (EF-hand domain family member D1)
- ELL2 (elongation factor for RNA polymerase II 2)
- ERGIC3 (ERGIC and golgi 3)
- ETF1 (eukaryotic translation termination factor 1)
- FBXL6 (F-box and leucine rich repeat protein 6)
- FBXO5 (F-box protein 5)
- FGA (fibrinogen alpha chain)
- GFPT1 (glutamine--fructose-6-phosphate transaminase 1)
- GNG5 (G protein subunit gamma 5)
- GUCY1B1 (guanylate cyclase 1 soluble subunit beta 1)
- HESX1 (HESX homeobox 1)
- HMBS (hydroxymethylbilane synthase)
- HYOU1 (hypoxia up-regulated 1)
- ID3 (inhibitor of DNA binding 3)
- ID4 (inhibitor of DNA binding 4)
- IKBKE (inhibitor of nuclear factor kappa B kinase subunit epsilon)
- IL1R1 (interleukin 1 receptor type 1)
- IPO7 (importin 7)
- ISG20L2 (interferon stimulated exonuclease gene 20 like 2)
- JMJD7 (jumonji domain containing 7)
- LILRA6 (leukocyte immunoglobulin like receptor A6)
- MAMLD1 (mastermind like domain containing 1)
- MOG (myelin oligodendrocyte glycoprotein)
- MYDGF (myeloid derived growth factor)
- NCAPD3 (non-SMC condensin II complex subunit D3)
- NPAS2 (neuronal PAS domain protein 2)
- NPEPL1 (aminopeptidase like 1)
- NRG1 (neuregulin 1)
- OGT (O-linked N-acetylglucosamine (GlcNAc) transferase)
- PLP1 (proteolipid protein 1)
- PLS3 (plastin 3)
- PLXNB1 (plexin B1)
- PPP1R14B (protein phosphatase 1 regulatory inhibitor subunit 14B)
- PWP1 (PWP1 homolog, endonuclein)
- RNASEH2A (ribonuclease H2 subunit A)
- SLC38A6 (solute carrier family 38 member 6)
- SLC5A6 (solute carrier family 5 member 6)
- SRC (SRC proto-oncogene, non-receptor tyrosine kinase)
- STK10 (serine/threonine kinase 10)
- TAX1BP1 (Tax1 binding protein 1)
- TMED5 (transmembrane p24 trafficking protein 5)
- TMEM8B (transmembrane protein 8B)
- TMEM97 (transmembrane protein 97)
- XBP1 (X-box binding protein 1)

Gene list: CPC006 NCIH2073 6H-chaetocin-0.08
